Organism: Homo sapiens
Source: Harmonizome dataset LINCS L1000 CMAP Signatures of Differentially Expressed Genes for Small Molecules
Set type: small molecule perturbation
Association: gene-small molecule associations by differential expression of gene following small molecule perturbation
Measurement: gene expression by L1000 assay

Increased expression (62):
- 1060P11.3
- ADIRF (adipogenesis regulatory factor)
- ARL4C (ARF like GTPase 4C)
- AUTS2 (activator of transcription and developmental regulator AUTS2)
- BEX4 (brain expressed X-linked 4)
- BIK (BCL2 interacting killer)
- BLNK (B cell linker)
- CD40 (CD40 molecule)
- CEACAM6 (CEA cell adhesion molecule 6)
- CLEC11A (C-type lectin domain containing 11A)
- COL1A2 (collagen type I alpha 2 chain)
- CP (ceruloplasmin)
- CTNND1 (catenin delta 1)
- CXCL10 (C-X-C motif chemokine ligand 10)
- CXCL13 (C-X-C motif chemokine ligand 13)
- CXCL9 (C-X-C motif chemokine ligand 9)
- DENND1B (DENN domain containing 1B)
- DKK3 (dickkopf Wnt signaling pathway inhibitor 3)
- DNAJA3 (DnaJ heat shock protein family (Hsp40) member A3)
- DOK5 (docking protein 5)
- FEZ1 (fasciculation and elongation protein zeta 1)
- FGF13 (fibroblast growth factor 13)
- FOS (Fos proto-oncogene, AP-1 transcription factor subunit)
- FTH1 (ferritin heavy chain 1)
- GALNT6 (polypeptide N-acetylgalactosaminyltransferase 6)
- H2AZ2 (H2A.Z variant histone 2)
- HGF (hepatocyte growth factor)
- HLA-DQA1 (major histocompatibility complex, class II, DQ alpha 1)
- IFNAR1 (interferon alpha and beta receptor subunit 1)
- IGFBP7 (insulin like growth factor binding protein 7)
- IGKC (immunoglobulin kappa constant)
- IGL (immunoglobulin lambda locus)
- JCHAIN (joining chain of multimeric IgA and IgM)
- KRT18 (keratin 18)
- LDB2 (LIM domain binding 2)
- LMO3 (LIM domain only 3)
- LYN (LYN proto-oncogene, Src family tyrosine kinase)
- PAPSS2 (3'-phosphoadenosine 5'-phosphosulfate synthase 2)
- PDE2A (phosphodiesterase 2A)
- PHLDA1 (pleckstrin homology like domain family A member 1)
- PLAAT4 (phospholipase A and acyltransferase 4)
- PLEKHM1 (pleckstrin homology and RUN domain containing M1)
- POU2AF1 (POU class 2 homeobox associating factor 1)
- PPOX (protoporphyrinogen oxidase)
- PRKAR2B (protein kinase cAMP-dependent type II regulatory subunit beta)
- PTGDS (prostaglandin D2 synthase)
- RAPGEF5 (Rap guanine nucleotide exchange factor 5)
- RARRES2 (retinoic acid receptor responder 2)
- RFTN1 (raftlin, lipid raft linker 1)
- RGS1 (regulator of G protein signaling 1)
- RND3 (Rho family GTPase 3)
- SCG5 (secretogranin V)
- SHB (SH2 domain containing adaptor protein B)
- SORL1 (sortilin related receptor 1)
- STS (steroid sulfatase)
- SUPV3L1 (Suv3 like RNA helicase)
- TM9SF3 (transmembrane 9 superfamily member 3)
- TMEM176A (transmembrane protein 176A)
- TMEM176B (transmembrane protein 176B)
- TSPAN12 (tetraspanin 12)
- UCHL1 (ubiquitin C-terminal hydrolase L1)
- VAMP8 (vesicle associated membrane protein 8)

Decreased expression (31):
- AFP (alpha fetoprotein)
- APOA2 (apolipoprotein A2)
- CDCA4 (cell division cycle associated 4)
- CST3 (cystatin C)
- CXCL5 (C-X-C motif chemokine ligand 5)
- CYP1B1 (cytochrome P450 family 1 subfamily B member 1)
- DDX3Y (DEAD-box helicase 3 Y-linked)
- EIF1AY (eukaryotic translation initiation factor 1A Y-linked)
- FABP5 (fatty acid binding protein 5)
- FAM30A (family with sequence similarity 30 member A)
- GAS1 (growth arrest specific 1)
- HERC5 (HECT and RLD domain containing E3 ubiquitin protein ligase 5)
- HPGD (15-hydroxyprostaglandin dehydrogenase)
- IFI44L (interferon induced protein 44 like)
- IFRD2 (interferon related developmental regulator 2)
- LOX (lysyl oxidase)
- MSX1 (msh homeobox 1)
- NPY (neuropeptide Y)
- PLOD2 (procollagen-lysine,2-oxoglutarate 5-dioxygenase 2)
- PRR7 (proline rich 7, synaptic)
- RGS2 (regulator of G protein signaling 2)
- RPS4Y1 (ribosomal protein S4 Y-linked 1)
- SLC27A2 (solute carrier family 27 member 2)
- SLC7A1 (solute carrier family 7 member 1)
- SRC (SRC proto-oncogene, non-receptor tyrosine kinase)
- TCN1 (transcobalamin 1)
- TFF1 (trefoil factor 1)
- TGFBR2 (transforming growth factor beta receptor 2)
- TGFBR3 (transforming growth factor beta receptor 3)
- TMED3 (transmembrane p24 trafficking protein 3)
- TMPRSS2 (transmembrane serine protease 2)

Gene set: BRD-K16472144_-666_MCF7_6.0_h_10.0_um
